valproic acid-23
Homo sapiens, Harmonizome dataset CMAP Signatures of Differentially Expressed Genes for Small Molecules

Set type: small molecule perturbation
Association: gene-small molecule associations by differential expression of gene following small molecule perturbation
Measurement: gene expression by microarray

Increased expression (98):
TBL1X, AHNAK2, BCORL1, KIF5C, HLA-G, UQCC1, COBL, ZCCHC24, ATP2A3, EGFL7, MLLT11, PDK2, CYP27B1, DLK2, RRAGD, MT1F, TUBB2A, MNAT1, RHOQ, SH3GL3, L1CAM, MARK2, ELF3, MLF1, PHC1,
LGMN, MYO6, ASF1A, SASH1, AMBRA1, WWOX, BCL6, SEC23B, CYP1A1, HTR6, YLPM1, HTR4, MKRN1, TCEA2, PLAAT3, PRRC2A, ALAD, WRAP53, NES, ATP2C2, MOB3B, CORO1A, CHST12, CPTP, CDK5,
PPME1, EFNA3, HSPA13, PDE6D, POP1, CHN1, RAB29, REEP1, EHD2, MTSS1, ULBP2, GLRX, PLCD1, CUL4B, HCFC1R1, WIPI1, ENO2, GYG2, ATOX1, SFXN3, CIC, GTPBP2, TUBA3C, ACACA, DUS2,
PADI1, MAP1B, GRK5, MED8, CAVIN1, TNFRSF21, BBLN, ZNF443, IFFO1, RRP7A, MRPS31, MXRA7, SEZ6L, HMOX2, PPM1E, SLC9A1, FZR1, KCNN1, RAB5C, PRAF2, B4GALT5, CSRP2, DND1

Decreased expression (99):
ATXN8OS, GATC, CNMD, CD5, TGFB1I1, PIK3C2B, CHST5, BAGE, LMNB1, EGLN3, TFAP4, SETD1A, ZNF652, SIRT7, MAB21L4, PTPRT, PXDC1, SMU1, ADORA3, IFIT2, ASPSCR1, IL7R, HOXC4, SCIN, ALKBH4,
REM1, FOXC1, ZNF516, PPAN, MED31, LAS1L, BNC2, NEUROD4, TMEM187, FGF22, ZBTB16, DUSP12, STUM, DLST, KIF20B, OR2H1, CBLN1, PLEKHA1, PSG11, CTPS1, CCDC87, VIM, SRBD1, CUBN, PPCDC,
IGKV1D-13, RNF141, FJX1, FURIN, PHOX2B, OR10H3, SCAF8, NUDT18, FGF7, CEP72, PFAS, STAB2, OGDH, XRCC2, NCAPH, SLC7A7, TSPAN5, CHKB, C6, BBC3, SLC13A4, TYR, EGLN1, PRSS2, PAGR1,
C1orf54, GK2, KIF4A, FGR, HSD11B1, COIL, SLC67A1-AS, UNG, RXRG, PPRC1, IFNG, NPFFR1, PCDHGA1, GTF2H3, C2CD5, IL13, GINS4, ABHD18, FCN3, DYNC1LI1, LIM2, PARM1, CHFR, CRYAA
